C6ORF223
Homo sapiens, Enrichr library LINCS L1000 CRISPR KO Consensus Sigs

Set type: genes differentially expressed after knockdown, knockout, mutation or overexpression of the named gene
Resource: https://maayanlab.cloud/sigcom-lincs/#/Download

Up-regulated or higher (249):
ABCC4, ABHD10, ADD3, ADGRF5, ADGRL4, ADSL, AKAP7, AKR7A2, ALDH4A1, ALDOC, AMD1, ANGPT2, ANOS1, ANP32E, APIP, ARG2, ARHGAP6, ARL3, ATF1, ATP1A2, BCHE, BIRC5, BMP4, CADPS2, CBX3,
CCDC47, CCNA2, CCNB2, CCND2, CCNE2, CD302, CDC20, CDC42EP3, CDC7, CDH1, CDK1, CDKN2C, CDKN3, CFI, CHRDL1, CKAP2, CKB, CLEC11A, CNOT8, COPS4, CPVL, CSPG5, CTSO, DBF4, DCK,
DCXR, DDHD2, DEFA5, DEK, DEPDC1, DES, DLD, DLGAP5, DLK1, DOCK4, DPEP1, DPYD, EDNRA, EIF4E, ELOVL6, ELP4, ENC1, ENPEP, ENPP4, ERLIN2, ESM1, FADS1, FAM149A, FAM169A, FAR2,
FASN, FBXO11, FBXO3, FBXO5, FCGBP, FCGR2A, FECH, FGFR3, FXYD6, GCA, GGH, GMNN, GNAL, GNG10, GPD1L, GPSM2, GRB7, GUCY1B1, HADH, HEY1, HMGB1, HMGB2, HMGB3, HMGN4, HMMR,
HPF1, HS2ST1, HS3ST1, HSDL2, HSPA13, ID4, IDH2, IDI1, IFT27, IFT52, IL33, ITGAE, ITGB3BP, KCNJ16, KIF15, KIF20A, KLHL23, KRT19, LAMA4, LBR, LDB2, LEPR, LMNB1, LMO2, LXN,
MAD2L1, MAGEA3, MAGEA6, MAGEH1, MAOA, MDFIC, MEIS2, MFHAS1, MLF1, MSLN, MSMB, MYO5C, NDC80, NDN, NEBL, NEK2, NEK4, NETO2, NID1, NIPSNAP2, NLGN4X, NMU, NPTX2, NR2F1, NRGN,
NTS, NUCKS1, NUSAP1, NXT2, OIP5, OLFM1, OLFM4, PAK1IP1, PARPBP, PBX1, PCCA, PCP4, PCSK1N, PCTP, PDE4B, PDLIM3, PDS5B, PDZK1, PIR, PLAAT1, PLAT, PLCB1, PLN, PLPPR1, PLSCR4,
POGLUT2, POLE2, PPT1, PRIM1, PRKACB, PRKCA, PRKD1, PRKD3, PROM1, PRUNE2, PSPH, PTPRD, PTTG1, RAD51AP1, RADX, RARRES1, RGS5, RHOT1, RPA3, RWDD3, SAMSN1, SAXO6, SCD, SCNN1A, SERPINF1,
SERPINI1, SLC3A1, SLC6A1, SLCO4C1, SNX10, SORBS1, SP3, SPARC, SPARCL1, SPC25, SRGN, SSX2IP, ST6GAL1, STEAP1, STON1, STXBP2, SUB1, SYNM, TBC1D31, TCEAL2, TCF21, TEX30, TFDP1, TFPI, TMEM106B,
TMEM123, TMEM158, TMEM176B, TMEM38B, TMEM47, TMSB15A, TMT1A, TNNT1, TRMT5, TSPAN12, TSPAN6, VCAM1, VCAN, VDAC3, VRK1, VWF, WASF1, YEATS4, ZBED8, ZBTB18, ZCCHC10, ZFPM2, ZNF329, ZNF423

Down-regulated or lower (244):
AACS, ACTN4, ADGRE5, ADM, AIM2, AKR1B10, AMDHD2, AMOTL2, ANKLE2, AP3D1, ARHGAP17, ASNS, ATF3, ATP6V1D, AVPI1, BIK, BRPF1, BST2, CA2, CADM1, CALML3, CALML5, CCN3, CCN5, CD151,
CD1A, CD55, CD82, CDA, CDC37, CDIPT, CDKN1A, CDSN, CHAC1, CHI3L1, CHPF2, CHRNA3, CLTB, CPA4, CRCT1, CRYAB, CST6, CSTB, CTSA, CTSE, CTSV, CXCL10, CXCL13, CXCL8, CYB5R1,
CYB5R2, DDA1, DDIT3, DDX21, DEFB1, DHRS1, DNAJA3, DNAJB2, DSC1, DSG1, DSP, DSTN, DUSP5, ECM1, EIF2S3, EIF5A, EMP1, ENAH, EPHA2, ESYT1, EZR, FAIM, FHL2, FIS1, FLG,
FMOD, FOSL1, FSTL3, GAB2, GADD45A, GCNT3, GLS, GPNMB, GRN, GSN, HAL, HERPUD1, HK2, HLA-B, HMOX1, HMOX2, HOXC6, HPGD, HSD17B2, HSPA1A, HSPA6, HSPB1, HSPB8, HSPH1, IER2,
IER5, IFI27, IFI44L, IFI6, IFIT3, IGF1R, IGF2R, IKBKE, IL1RN, IL32, INPP4B, IRF7, ISG15, IVL, JUNB, KCTD5, KLF4, KLF6, KLK10, KLK11, KLK5, KRT1, KRT14, KRT16, KRT17,
KRT23, KRT6A, KRT7, KRT75, L1CAM, LAD1, LAMB3, LAMC2, LGALS3BP, LIF, LRP10, LRRFIP1, LUM, LY6D, LY96, LYPD3, MAN2A1, MAP1LC3B, MGLL, MPHOSPH8, MVP, MX1, MYC, MYO1B, MYO6,
NFATC3, NPC1, NPIPA1, NPIPB3, OASL, OSBPL2, P4HA2, PDZK1IP1, PERP, PGGHG, PHLDA2, PHLDA3, PKP1, PLAAT3, PLAUR, PLK3, PLOD3, POLD4, PPFIBP2, PPL, PPP1R15A, PPP2CB, PRSS23, PSG5, PYCARD,
RAB32, RAB3GAP2, RBM26, RBMS1, RELB, RFTN1, RHBDF1, RHOD, RHOF, RND3, RPS27L, RRAGC, RRP12, RRS1, S100A11, SCGB1D2, SCGB2A1, SCGB2A2, SERPINB2, SERPINB5, SERPINB7, SERPINE1, SFN, SH3BGRL3, SLC2A6,
SLC31A2, SLC3A2, SLC67A1, SLC6A14, SLC7A11, SLPI, SOCS1, SOX9, SPIB, SPRR1A, SPRR1B, SPRR2B, STAT6, STC2, STIP1, STK39, STX1A, SULT1C2, TENT5A, TFF2, TGFBI, TICAM1, TIMM22, TIMP2, TIPARP,
TM4SF1, TNFAIP2, TNFRSF10B, TNFRSF12A, TNIP1, TPP1, TRIM16, TRIM22, TRIM29, TSC22D2, TTC39A, TTR, TUBB2A, TUFT1, VAT1, VGLL4, ZKSCAN1, ZMAT3, ZNF91
